Organism: Homo sapiens
Source: Harmonizome dataset LINCS L1000 CMAP Signatures of Differentially Expressed Genes for Small Molecules
Set type: small molecule perturbation
Association: gene-small molecule associations by differential expression of gene following small molecule perturbation
Measurement: gene expression by L1000 assay

Increased expression (69):
- 1060P11.3
- ABHD4 (abhydrolase domain containing 4, N-acyl phospholipase B)
- ADM (adrenomedullin)
- AKR1B10 (aldo-keto reductase family 1 member B10)
- AKR1C1 (aldo-keto reductase family 1 member C1)
- AKR1C2 (aldo-keto reductase family 1 member C2)
- AKR1C3 (aldo-keto reductase family 1 member C3)
- ALDH3A1 (aldehyde dehydrogenase 3 family member A1)
- ASNS (asparagine synthetase (glutamine-hydrolyzing))
- ATF3 (activating transcription factor 3)
- BEX4 (brain expressed X-linked 4)
- BTG1 (BTG anti-proliferation factor 1)
- CA2 (carbonic anhydrase 2)
- CAPN2 (calpain 2)
- CBR3 (carbonyl reductase 3)
- CD163 (CD163 molecule)
- CDKN1A (cyclin dependent kinase inhibitor 1A)
- COL1A1 (collagen type I alpha 1 chain)
- CTSL (cathepsin L)
- CTSZ (cathepsin Z)
- CYP1A1 (cytochrome P450 family 1 subfamily A member 1)
- CYP1B1 (cytochrome P450 family 1 subfamily B member 1)
- DDIT4 (DNA damage inducible transcript 4)
- DNAJB2 (DnaJ heat shock protein family (Hsp40) member B2)
- DUSP1 (dual specificity phosphatase 1)
- ENO2 (enolase 2)
- EPHX1 (epoxide hydrolase 1)
- FCER1A (Fc epsilon receptor Ia)
- FGL2 (fibrinogen like 2)
- FTH1 (ferritin heavy chain 1)
- GABARAPL1 (GABA type A receptor associated protein like 1)
- GCLC (glutamate-cysteine ligase catalytic subunit)
- GCLM (glutamate-cysteine ligase modifier subunit)
- HBB (hemoglobin subunit beta)
- HMOX1 (heme oxygenase 1)
- HSPA1A (heat shock protein family A (Hsp70) member 1A)
- HSPA6 (heat shock protein family A (Hsp70) member 6)
- IFRD1 (interferon related developmental regulator 1)
- KRT6A (keratin 6A)
- MAP1B (microtubule associated protein 1B)
- ME1 (malic enzyme 1)
- MUC4 (mucin 4, cell surface associated)
- NEFH (neurofilament heavy chain)
- NFIL3 (nuclear factor, interleukin 3 regulated)
- NQO1 (NAD(P)H quinone dehydrogenase 1)
- P4HA2 (prolyl 4-hydroxylase subunit alpha 2)
- PCK2 (phosphoenolpyruvate carboxykinase 2, mitochondrial)
- PERP (p53 apoptosis effector related to PMP22)
- PGD (phosphogluconate dehydrogenase)
- PIR (pirin)
- PLK2 (polo like kinase 2)
- PSAP (prosaposin)
- RGCC (regulator of cell cycle)
- S100A9 (S100 calcium binding protein A9)
- S100P (S100 calcium binding protein P)
- SERPINH1 (serpin family H member 1)
- SHMT2 (serine hydroxymethyltransferase 2)
- SLC1A4 (solute carrier family 1 member 4)
- SLC3A2 (solute carrier family 3 member 2)
- SLC7A11 (solute carrier family 7 member 11)
- SLC7A8 (solute carrier family 7 member 8)
- SYNGR3 (synaptogyrin 3)
- TGFBI (transforming growth factor beta induced)
- TPP1 (tripeptidyl peptidase 1)
- TRD (T cell receptor delta locus)
- TRDV3 (T cell receptor delta variable 3)
- TRIB3 (tribbles pseudokinase 3)
- TXNRD1 (thioredoxin reductase 1)
- UCHL1 (ubiquitin C-terminal hydrolase L1)

Decreased expression (26):
ARHGDIB C3 CCNF CDH11 EDNRA EXOSC4 HOPX HPGD ITM2A KRT19 KRT7 MREG NCALD NFIB NR2F1 NR2F2 PEX11A PODXL POLE2 PRKCD RFTN1 RPS11 SRSF6 TFAP2B TFRC
UBE2G2

Gene list: BRD-K68548958_-666_MCF7_6.0_h_20.0_um
